Gene list: BE-64-ZN31_0.01uM
Species: Homo sapiens
Database: Harmonizome dataset NIBR DRUG-seq U2OS MoA Box Gene Expression Profiles
Description: Dose=0.01uM, Enzalutamide, Androgen Receptor Antagonists targeting AR (Novartis, 15951529)
Link: https://pubchem.ncbi.nlm.nih.gov/compound/15951529
Set type: drug perturbation
Association: gene-drug perturbation associations by differential expression of gene following drug perturbation
Measurement: gene expression by RNA-seq

Decreased expression (1):
RPL32
